Organism: Homo sapiens
Source: Enrichr library LINCS L1000 Chem Pert
Set type: genes differentially expressed after treatment with a drug or compound
Resource: https://clue.io/

Up-regulated or higher (10):
- TUBB6 (tubulin beta 6 class V)
- BZW1 (basic leucine zipper and W2 domains 1)
- ASGR1 (asialoglycoprotein receptor 1)
- APOE (apolipoprotein E)
- CERS4 (ceramide synthase 4)
- BTD (biotinidase)
- MACF1 (microtubule actin crosslinking factor 1)
- PRPF18 (pre-mRNA processing factor 18)
- CASP6 (caspase 6)
- KLHL27 (kelch like family member 27)

Down-regulated or lower (7):
ATF1, HLA-DMA, HNRNPH3, LINC01565, NOS3, NUSAP1, ZNF586

Gene list: CPC009 PC3 6H-BRD-K18726304-10.0
